Organism: Homo sapiens
Source: Harmonizome dataset LINCS L1000 CMAP Signatures of Differentially Expressed Genes for Small Molecules
Set type: small molecule perturbation
Association: gene-small molecule associations by differential expression of gene following small molecule perturbation
Measurement: gene expression by L1000 assay

Increased expression (29):
- 1060P11.3
- ADAT1 (adenosine deaminase tRNA specific 1)
- AQP3 (aquaporin 3 (Gill blood group))
- CDC42EP3 (CDC42 effector protein 3)
- EDNRB (endothelin receptor type B)
- ENC1 (ectodermal-neural cortex 1)
- GAGE3
- GLIPR1 (GLI pathogenesis related 1)
- H1-2 (H1.2 linker histone, cluster member)
- H2AC6 (H2A clustered histone 6)
- H2BC12 (H2B clustered histone 12)
- H2BC12L (H2B clustered histone 12 like)
- H2BC6 (H2B clustered histone 6)
- H2BC7 (H2B clustered histone 7)
- IL7R (interleukin 7 receptor)
- KIF20A (kinesin family member 20A)
- MAP4K4 (mitogen-activated protein kinase kinase kinase kinase 4)
- NCK2 (NCK adaptor protein 2)
- NEFL (neurofilament light chain)
- PIK3R1 (phosphoinositide-3-kinase regulatory subunit 1)
- PRKD3 (protein kinase D3)
- RHOBTB3 (Rho related BTB domain containing 3)
- SFRP1 (secreted frizzled related protein 1)
- SPTBN1 (spectrin beta, non-erythrocytic 1)
- TFPI (tissue factor pathway inhibitor)
- TGFBR2 (transforming growth factor beta receptor 2)
- TNC (tenascin C)
- TNPO1 (transportin 1)
- UGCG (UDP-glucose ceramide glucosyltransferase)

Decreased expression (19):
NDRG1, COL10A1, SLC2A10, COX7A1, COL11A1, COQ8A, IL32, SFRP4, IGFBP2, SLC16A3, RARRES2, FASN, RAI14, CCDC92, SERPING1, DEPP1, MMP9, HMGCS1, CYB5A

Gene set: BRD-K83963101_MLN-8054_HA1E_24_h_1.11_um
